Gene set: 9hr naphthyl isothiocyanate
Species: Rattus norvegicus
Database: Enrichr library TG GATES 2020
Set type: genes differentially expressed in rat or human cells and tissues after a compound
Resource: https://toxico.nibiohn.go.jp/english/

Genes (287):
Stx2, Sparc, Cux2, Nqo1, Rgs5, Rcan2, Nmnat3, Il1r1, Jam2, Asb5, Pabpn1, Tra2a, Cyp26b1, Anks4b, Foxo3, Hes6, Ap1s2, Rcbtb2, Tsc22d1, Alg12, Prph, Islr, Msmo1, Por, Pltp,
Reps2, Eea1, Acat2, Tusc3, Dhcr7, Rdx, Lclat1, Lig3, Mturn, H6pd, Inhba, Fabp4, Foxp1, Cdc50b, LOC102554026, Slc22a4, Psmd14, Cgn, Veph1, Atp6v0a2, Fnip2, Aff1, Foxn3, Gprc5c, Ppm1l,
Itgb2, Ednrb, Ppfibp2, Lyst, Arhgap6, Csf1r, Mknk2, Gys2, Ctps1, Myo18a, Hmgcs1, Ifi44l, Ccnl2, Ppargc1a, Pabpc1l2a, Pdlim2, Mrpl47, Cyfip2, Bmf, Wsb1, Rfx7, Dpysl2, Acot2, Klhl7, Golm1,
Hhex, Atosa, Tgm2, Smad7, Nectin2, Ptprc, Cblb, Pamr1, Slfn5, Net1, Zc3h11a, Qrsl1, Ifit2, Gypc, Aldh1b1, Pnkd, Marcks, Timm8a1, Cirbp, Irf6, Rasgef1b, Chka, Mcrip2, Slc7a7, Akr7a3,
Pla2g12a, Cnn3, Rbm39, Cyp1a2, Shank2, Snx24, Steap3, Crebbp, Tle1, Coq8a, Tcea3, Chmp4c, Nr3c1, Cyp1a1, Hamp, Itga7, Ppm1k, Cers6, Btbd2, Gpd1l, Plxna2, Cobl, Carhsp1, Smoc1, Fam89a,
Hdhd3, Ogt, Rarres1, Stra6l, Cyp51, Alpl, Rnf144a, Uba5, Aspa, Txnrd1, Tatdn3, Mcf2l, Hsd17b6, Cmip, Etfrf1, Slc25a23, Fdft1, Zfp212, Slc13a4, Serpinh1, Slc38a7, RGD1559600, Chd9, Got1, Pex11a,
Lims2, Srxn1, Cars1, Nsdhl, Ednra, Dnaaf9, Card10, Zfp467, Siglecf, Ppif, BCL2A1A, Zmym6, Idi1, Dnajc12, Ak4, Cgnl1, Fam149a, Lrp5, Tnfaip8l1, Spon2, Cotl1, Tmcc3, Gucy1b2, Chmp1b, Adgre1,
Nherf1, Vps13c, Tomm5, Ptprf, Zfand2a, Sgms1, Ptgis, Me1, Gck, Icoslg, Fchsd2, Psat1, Avpr1a, Prkcb, Cth, Ndufaf4, Sds, Gask1b, Onecut2, Casp9, Ppcs, Mylk, Manba, Slc34a2, Akap8l,
Ddx17, Slc25a48, Tyw1, Creg1, Arhgap42, Lyrm9, Slbp, Setd5, Otub2, Apobec1, Sphk2, Tcf7l2, Mcts2, Pea15, Nt5e, Asf1a, Abhd5, Asl, Arsa, Akr1c3, Gna14, Mvd, Pmvk, Zkscan1, Elovl6,
Cpt1a, Clic4, Rufy3, Hnrnpu, Htatip2, Slc22a23, Alas1, Trib1, Pdhb, Rarg, Fgf1, Fdps, Prim1, Pak1ip1, Lgsn, Aldh5a1, Slfn3, Prss23, Lpar6, Tp53inp2, Fads1, Tbc1d14, Helz2, Ivns1abp, Adamts7,
Pkdcc, Extl1, Cd86, Slc41a3, Znrf2, Kmt2e, Ccnt2, Ctla2a, Slc22a5, Tmem176a, Rbm5, Slc9a9, Bhlhe40, Ppp2r5e, Tfrc, Sqle, Rbp1, Dab1, Ubac1, Kif26b, Serpinb9, Atxn7l1, Slc13a3, Nfib, Tent5a,
Akr1b15, Zfhx3, Ap1s3, LOC100912093, Snx10, Zfp292, Angptl2, Skil, Pigu, Cd300a, Cant1, Slc25a15
